Organism: Homo sapiens
Source: Harmonizome dataset LINCS L1000 CMAP Chemical Perturbation Consensus Signatures
Set type: small molecule perturbation
Association: gene-small molecule associations by differential expression of gene following small molecule perturbation
Measurement: gene expression by L1000 assay

Increased expression (203):
TBCC, VBP1, GAA, SLC10A3, PRPS1, SCAF11, CLCC1, NPR3, RNF138, TBCCD1, PDCD1LG2, SLC9D1, TIA1, ETAA1, INSM1, ZC3H14, WDR77, CEP170, COL8A1, SCMH1, MOB1A, HMGCS2, MYH13, BICD1, STAG1,
ANKRD49, WSB2, SREK1IP1, H2BC11, FKRP, OR3A2, SLC25A21, TNFAIP1, TUBGCP5, ITSN1, TASOR2, UBE2D4, UBL4A, PHACTR2, NUP160, PLA2G1B, ANTXR1, SHOC2, FAAP24, PKN2, NRAS, CLASRP, TAS2R10, KLC1, IKBKG,
NEK7, LRRC2, NR1I2, DACT1, PPP3CC, CHRNA5, ZFYVE21, SEPTIN11, GCGR, ZNF426, PSMG1, NHLRC2, DMC1, DNASE1L1, VGLL3, ARHGAP11A, PTPN2, CEP192, STON1, BBS10, SDC2, PCYOX1, PAPPA, MBIP, CCDC181,
MEX3C, PLAGL1, VPS54, SRSF5, IREB2, MYLK3, SLC25A32, ENPP2, PLIN1, MGAT1, PLIN4, BATF3, ZDHHC17, HNF4A, MTUS2, LY6G6D, ZSCAN2, PNLIP, NAA10, ATXN3, RBM12B, GREM2, ADAM12, IHH, SMAD4,
SH3PXD2A, DENND2D, ALPP, CHD9, POLH, KCNK13, TUBB2A, TBX2, ZBED5, SLC6A2, DDX52, HPS6, RPS26, RNF170, VDAC2, GOSR1, COIL, HAPLN1, CCL24, LUC7L2, TAF7L, PPP1R3A, TDP1, ATP5PB, FRYL,
DAB2, GRB14, ZNF197, SPAG7, HPS5, RMDN1, BMP8A, ZNF493, SMYD2, CDH12, GATA4, PLXNA3, P2RX3, THUMPD2, HMG20A, ANKRD53, ADIRF, ID2, WDCP, BPNT1, RNASEH2A, GARRE1, CSTF3, NDUFAF7, AP1S1,
PDCD6IP, HSD11B1, LYRM1, PHTF1, PACS1, OPA3, KRTAP1-1, DICER1, MRPL19, CEP295, COL5A1, POU3F4, F11, NREP, IDH3G, DCUN1D2, DPY19L4, ELN, HAUS7, MYH7, RAB1A, TDG, CEP152, ATP5F1A, MYO1D,
CDCA4, TRIT1, MAGEB3, KCTD9, EMC2, MTNAP1, UTP14A, BDH2, MEF2A, MCM4, PCDHA9, POGK, EDIL3, SLC26A2, NACA2, POP5, EXOC2, MRPL36, DCLRE1B, DKK2, TONSL, USP33, BST1, TFF2, HDAC3,
PSMD10, BCAS2, LRRC75B

Decreased expression (202):
PRSS23 DCLK1 SLC11A2 SAP18 ASMTL SLC1A6 CD37 PTPRK PAX8 PLAAT4 PBXIP1 PLIN2 GATA2 PRODH PDZK1IP1 B3GAT3 CSNK2A2 ZNF384 CORO1A UGGT1 PTGS2 BECN1 SPEN HSF4 GABRB2
RORA ADGRG6 IL2RG PI15 HEY1 SEMA5A APBA2 ZAP70 HDC NFKB2 ITGAM RFPL2 NCR3 KDM6B LDOC1 ALK PHYHIP TRAPPC6A RELB RPRM PTPRT EML3 MYO1F GNLY VWA5A
GNAL ARHGAP29 POLR1D STC1 ARHGDIB KLRB1 OPHN1 GABBR1 BIN2 ACBD4 CD3E CSF3R GPSM3 ZNF467 HLA-DQB2 ATG2A CTSH ARHGAP26 GALNT14 RNF43 C2CD2 CYP11B2 SIPA1 CORO7 SEMA3F
TRAPPC9 CD40LG NRSN2 ATF7IP FAM117A CD44 BMP7 SLC6A12 TNF SELPLG CNNM3 LY6E PIGQ APOBR MLPH SAMM50 CD207 TMSB10 NBPF10 HIP1R BRD4 SETDB1 UBE2L6 TSPOAP1 S100A14
IGF2BP1 GDF15 CD8A PMEL LYPD3 HTR4 HCLS1 SPOCK2 NT5DC3 KRT31 LINC01278 ATXN10 ANXA2 KIR3DL3 HLA-A SEMA4A NAMPT KLRD1 HSPA1A HOXA5 TRAK2 PIK3IP1 NTRK3 TPT1 KDM5A
GPER1 PKP4 MID2 MS4A1 PPP1R9A FCGBP KDM4C CNNM4 IL2RB ADAM20 USB1 SCD5 BIRC3 GALNT3 PLEKHO2 WBP2 CDH1 FOSL2 ZC3H12A RFPL3 GCLC PRUNE1 KCNA3 SPDEF CELSR1
CCL20 LDB1 SLC16A3 SMARCD2 PDE4A TACSTD2 ITM2B FAM90A1 OARD1 CES3 PIK3R3 MX1 PLEKHG3 PARD3 TMEM121 CXCL1 PCTP MAP3K8 DNAJC11 DNAI4 CD8B DCT TMEM45A PDE1B KANK1
ACO1 TRIM62 GRK3 GPR162 GEM JCHAIN SAT1 FCER1A ZNF544 PRKG2 SLITRK2 ACTL8 DPP6 TXN2 HSPA6 IL4R RIPK4 ITGA8 REC8 TSGA10 MVB12B C22orf46P CASP1 MIPEP ARHGEF17
PPP1R26 CALCOCO1

Gene set: BRD-K61029307
